# Positive regulators of Foxp3 in primary Treg

Organism: Mus musculus
Source: BioGRID ORCS
Library: Brie (mouse) (CRISPRn, knockout, Cas9)
Format: Pool, phenotype screen
Genes scored: 19668
Analysis: MaGeCK
Hit criterion: Score.2 (p-Value) < 0.01 AND Score.3 (Log2FC) > 0.5
Study: Loo CS (2020), PMID 32640256

Hits (254):
Foxp3, Wdr82, Cdc73, Smarcd1, Tada1, Cbfb, Gtf2a2, Ube2m, Ssu72, Sympk, Slc39a7, Supt20, Gtf2a1, Rnasek, Usp22, Taf5l, Taf11, Noxred1, Gnb2, Sgf29, Rc3h1, Tada2b, Taf6l, Or1j18, Commd4,
Impa1, Ngb, Ifi214, Cpsf3, Brd9, Tbx21, Gfpt1, Cdh6, Cela1, Serpinb9d, Rnmt, Ufd1, Gpr174, Rtl1, Med29, Wdr48, Supt5, Sertad1, Ttc14, Vmn1r151, Pcyox1l, Chd2, Traf3, Rhebl1, Sp140,
Semp2l2b, Traf6, Slc25a30, Rhag, Timd2, Tox4, Dele1, Ncbp2, Alg6, Zfp790, Hmbs, Cep57, Rpn2, Tmem176b, Ube3d, Cpsf4l, Zmiz1, Gp1bb, Rab3ip, Batf, Jakmip1, Zfp772, Prrg1, Vmn2r30, Tmem121,
Phf11a, Or10ag57, Bcl2l15, Ntn3, Ccdc86, Arid1a, Ncoa2, Tada3, Or1j1, Med8, Rrp9, Uqcr11, Stap1, Atp6ap2, Snrpe, Nudt21, Ubtd2, Diras1, Pmf1, Bpifb4, Cyp2c65, Zc3h4, Tgs1, Clp1, Cmpk1,
Runx3, Ttc21b, Bmp3, Srsf3, Vps51, Jak1, Dok1, Nudt12, Cpne2, Gkap1, Dhx36, Gm2663, Snrpd2, Sqle, Slc47a1, Ccdc169, Nkiras2, Naif1, Obp1a, Pola2, Krit1, Galnt14, Rp9, Prdx2, Slc35b4,
Med30, Ikbkg, Tfrc, Stn1, Psmc1, Smim22, Nabp1, Med27, Xpo1, Med18, Or5d47, Slc22a7, Pold2, Ct55, Enoph1, Zfp281, Eepd1, Kctd4, Erp27, Wnt7b, Magea6, Spo11, Sec22a, Wdr46, Brs3,
Cd3d, Ccdc43, Ebna1bp2, Ppig, Gast, Rusc1, Or1p1, Prep, Defb2, Zdhhc13, Or8b43, Scgb1a1, Eloa, Odc1, Zap70, Inhba, Asnsd1, Man1c1, Wdr24, Ccne2, Actl6a, Surf1, Defb26, Ubald2, Pam,
Setd5, Cetn3, Gprc5b, Serpinb3c, Mmp17, Elf1, Timp1, Spin2d, Prpf39, Cd55, Osbpl6, Riox2, Atp5f1c, Cldn10, Fam209, Ramac, Rxylt1, Scaf4, Oxr1, Zfp623, Ugt2b5, Selenok, Ankrd53, Prl2c3, Rnf145,
Rfk, Ubald1, Tmem175, Srp68, Usp7, Actn4, Gspt1, Rnf183, Tmem154, Dynlrb2, Mmp20, Tnni3k, Cox20, Ddx50, Zbtb41, Fxyd5, Irs2, Ggct, Brf1, Pcdh8, Xndc1, Zfp280d, Prrc2c, Tmco5a, Psenen,
Gfm2, Trpm5, Hint1, Hoga1, Rps7, Atp6v0c, Drc3, Eif5, Ube2dnl2, Serpina1a, Hmgn3, Rps6ka5, Pgm3, Gale, Kcna5, Zfp704, Nsmf, Mical2, Med14, Pdcd1lg2, Uqcrc2, Pdzd9, Ccpg1, Rrm1, Taf12,
Clspn, Il2ra, Psma7, Rps13

Cells: primary Treg (Regulatory T cell)
Setup: Timecourse, 6 Days
Phenotype: protein/peptide accumulation
